# GRHL2 (DataSet_01_364)

Organism: Homo sapiens
Source: KnockTF
Method: differential expression after knockdown or knockout of a transcription factor or cofactor; direction is not given

Most changed genes, in the source's order (499):
ANKRD52, ZNF483, IGF2BP1, CNTFR, NKAPL, CDH8, RGS9BP, EFS, MORN5, DLGAP1, SALL3, KAAG1, MEOX2, ANKRD19P, SLC12A5, ADCY10, PRKG2, CYSLTR2, PCAT4, PPP1R2C, LYPLA2, ALDH1L2, LOC154761, CCN6, RASA4CP,
RPLP0P2, LOC643650, HOTAIR, UNC5D, ANKRD45, OCA2, RAET1K, MIXL1, OPRK1, ANOS1, SLC9C1, CLCA1, FLRT1, PLD5, SLC6A12, BTLA, HCG26, DGKG, CHI3L2, DRC2, TMEM273, KIR3DX1, TMEM201, KLF17, ZNF345,
ADH7, THUMPD1, IQUB, FSTL5, DLEU7, PDE6C, FXR2, LOC100131176, RPL41, SOX15, TMPRSS12, DTX2, SPINK4, LMO3, PALM2AKAP2, ANP32D, FABP12, RIN1, CFAP69, SNRPB, RPS8, DMRT2, ZNF853, PKIB, TMT1A,
ITGB6, SST, SLC45A4, ACMSD, STT3A, KLF14, FAM47E, COMTD1, RARB, TNFRSF12A, TMED2, TRIM53AP, SNX18, CPT1C, PWWP3B, LGALS1, CCDC69, MYL9, SLC7A2, RRS1, SNRPD3, KIAA1586, SCG2, CFAP126, ANKRD22,
DAGLB, RPS18, SLC25A21, GIMAP1, ADGRV1, LOC439949, CSN3, C9orf153, S1PR1, TBX21, HHATL, APOBEC3C, STARD8, VIM, MMP13, TRPC6, GCSAML, ACADL, VCAM1, TAS2R38, TPO, COQ4, DKKL1, RSPH10B, NPTX1,
RPS20, PLA2G10, STK32B, TMEM270, IRF8, LOC338864, LRRC43, GSTA1, CFAP157, POU5F1P4, WBP2NL, A2ML1, SOX2-OT, LZTS1, POU1F1, BPIFA3, MOGAT1, RTRAF, CAMK2B, INPP1, NBL1, OSBP2, POU5F1P3, CEP126, ZMAT5,
PAK5, CD72, TLK1, GSG1L, PLCZ1, ADGRF1, CADM2, ABCB5, OAZ1, TSR2, FGF20, ADAM18, CFAP92, SPAG6, GLYATL1, MYOT, CD163, REPS1, S100A6, ZBTB6, F3, HBBP1, DUSP21, TBR1, RPA4,
TXLNB, ZBTB32, BAAT, AKNA, LRWD1, AARSD1, FLNA, TAAR8, FOS, NLRC4, LOC541473, GTPBP3, OTOGL, TPD52L2, GOT1L1, GAPT, SLC1A3, DOK7, CDC5L, CACNA1D, CABCOCO1, AQP6, CCDC39, BMERB1, NXPH1,
HIPK3, PROK2, TMEM205, TGIF2, DUS4L, GSAP, HIRA, ARHGAP18, MAGED4B, NR4A2, FLNC, ZIC1, ODAM, EPHB2, TMEM59L, KIAA1217, ERP29, AICDA, DDIAS, MT2A, FKBPL, RPS12, TRPM8, ECI1, S100A8,
CTRB1, OCIAD1, AP1B1, DAPL1, DNAH17, DEPDC5, SORCS3, PRSS35, FOXN4, CLEC4F, MAP2K5, TMSB10, LOC100128164, PSMD11, PSG9, NAA60, HOXC11, PDZRN4, OTUD6B, HOXD12, SHE, FBH1, PRKCB, RSPRY1, PPP5C,
HDLBP, PRKCSH, LYLDT1, CCDC136, RCVRN, DMRTC2, TRPC4, S100A9, APOL5, ACTG1, CRYBA2, MRPL19, KCNJ2-AS1, TIMM13, ARGLU1, ZNF773, UBE2M, LOC645591, SPAG7, ATP5PD, ARFRP1, DSG3, EPB42, HOXB2, MYH15,
CRYGB, SLC6A19, CPZ, CSNK2A1, REXO1, SLITRK5, LINC00467, RORC, TAS2R4, MED9, HLA-C, RPS27, L3MBTL4, GET3, TMEM106C, EYA1, FER1L5, AASS, TUBA1B, CYP4F22, GDPD1, PCGF2, CD2BP2, AGPAT2, DYNLT5,
NAA80, FSTL4, ETAA1, TRPM4, SMN2, LOC348840, IL1A, DHTKD1, USF1, FCER1A, TCF20, RRAGA, PRDX1, PLAAT3, CXCL17, DCPS, FLJ39609, MAS1, TM4SF20, CEPT1, EVPL, GAA, KIAA0087, FBXO45, TIGD7,
F13A1, IL27, TBC1D12, PDLIM3, SLC12A4, OTOA, RGPD1, TRIP11, PPARGC1B, PHLDA3, MADD, HCN3, LRRC4, CFL1, FLVCR1, IL25, CLEC12B, WDR70, GK2, C1QL2, GDF15, H4C16, FCRLA, FBXW10, FMNL1,
KCNA3, NR1D2, TNPO3, DNM2, IFT57, BAHCC1, PRMT2IP, AHSA1, C1QTNF4, THOC6, PCSK2, KCNK18, DLEU1, SAMSN1, PON1, TGM5, GAS7, DYNLRB1, H4C3, KAT2A, KCNA4, MAP3K7CL, ANKS3, TDRP, CCDC142,
FCHSD1, LINC00320, TSPAN17, LSM6, TMEM204, PFN2, CREB3L1, NUTM2A, IFIT3, LINC03040, DEFB129, LOC728613, CMSS1, JUND, MYCBPAP, LOC100131138, NFKBIZ, GRIK5, TMEM63A, DVL2, CHRAC1, RPS27A, PDE8B, TSC22D2, ZNF428,
CIITA, BEST4, SLITRK6, CCL15, PLEKHH3, ERBIN, ST7-AS1, PPTC7, COLGALT2, MYO9A, GPHA2, ADAM7, CHAC1, KLRC3, SLC35G5, DEGS1, TRA2A, ZNF692, LOC647107, LOC349408, CLDN17, WDCP, COL8A2, PDE6A, SPATA2L,
S100A14, CEP19, ARPC4, C6orf118, ALG8, KCTD11, PDILT, ST6GALNAC6, GK, NR5A1, TMEM81, PSMD13, TDRD7, FGF17, SNRNP35, EFHB, LOC399881, MLC1, CCDC122, BARHL2, DSC3, MIR23AHG, BOC, HAPLN1, PCDHA8,
ARHGAP5, SNIP1, CD74, BHMT2, NRBP1, ZNF787, IFNK, SPP2, ANKAR, DCLK3, RASL10A, APOBEC3F, DIAPH2, H4C4, NDUFA13, PLAAT5, TSPAN32, CBLIF, NID2, TMOD3, EML3, LUZP2, ETV7, RPL26, DMGDH,
GP9, LINC00471, AADACL2, ETNK1, IL17A, PPT1, E2F8, SUMO1P3, GLUL, TAF13, ZMYND10, POU5F1, CCDC116, LOC148709, ISL1, EFTUD2, GDPD3, CLPP, NUTF2, LIN54, ZFHX4, ITGB1BP1, KPNA2, LRRFIP2
